CPC014 VCAP 24H-BRD-K35483542-10.0
Homo sapiens, Enrichr library LINCS L1000 Chem Pert

Set type: genes differentially expressed after treatment with a drug or compound
Resource: https://clue.io/

Up-regulated or higher (41):
ABR CACYBP HOXB8 ATP5MJ ABCC6 KCNA10 SLC35F2 ABCC8 PIGF MSX1 FAM50A KLHL20 AP2B1 CD163 WFDC8 CDKN2D NPM1 CCND2 AKT1 PLCB3 EPRS1 EI24 ADAMTS8 NOP14-AS1 EDEM2
CACNA1I HTR3A SERPINA6 XK ZC3H7B NTRK2 BFSP2 MPP3 P4HA2 IQGAP1 IGFBP1 ODR4 BMP15 AGPAT3 CCDC22 AGPAT4

Down-regulated or lower (24):
- ACSL5 (acyl-CoA synthetase long chain family member 5)
- ARHGAP35 (Rho GTPase activating protein 35)
- ATXN7L1 (ataxin 7 like 1)
- CAPN6 (calpain 6)
- CARHSP1 (calcium regulated heat stable protein 1)
- CD164 (CD164 molecule)
- CROCC (ciliary rootlet coiled-coil, rootletin)
- DMAC2 (distal membrane arm assembly component 2)
- DNAH3 (dynein axonemal heavy chain 3)
- DSN1 (DSN1 component of MIS12 kinetochore complex)
- EIF3G (eukaryotic translation initiation factor 3 subunit G)
- FBXO21 (F-box protein 21)
- FLT1 (fms related receptor tyrosine kinase 1)
- GPR161 (G protein-coupled receptor 161)
- GPR65 (G protein-coupled receptor 65)
- GRB14 (growth factor receptor bound protein 14)
- HLA-DRA (major histocompatibility complex, class II, DR alpha)
- ITSN1 (intersectin 1)
- LSM14A (LSM14A mRNA processing body assembly factor)
- RECK (reversion inducing cysteine rich protein with kazal motifs)
- SPTAN1 (spectrin alpha, non-erythrocytic 1)
- TRAPPC6A (trafficking protein particle complex subunit 6A)
- UBE2J1 (ubiquitin conjugating enzyme E2 J1)
- VIPAS39 (VPS33B interacting protein, apical-basolateral polarity regulator, spe-39 homolog)
